Organism: Homo sapiens
Source: Enrichr library RummaGEO DrugPerturbations 2025
Set type: genes differentially expressed after treatment with a drug or compound
Resource: https://rummageo.com/

Up-regulated or higher (34):
GNLY, SOX6, LOXHD1, SH3BP2, KLRB1, PTPN4, SLIT3, TFF3, FRMPD2, PRG2, NANOGP8, TKTL1, ITGA1, KLRC1, GOLGA8Q, HOPX, OSBPL10, S100P, AKR1C2, DHX34, TPO, CLCN4, CMKLR1, KRT73, PRR23C,
NR0B1, CD226, OR10J1, CTHRC1, XCL1, REDIC1, AKR1C1, NOSIP, LRP12

Down-regulated or lower (26):
- PALD1 (phosphatase domain containing paladin 1)
- IDH3B (isocitrate dehydrogenase (NAD(+)) 3 non-catalytic subunit beta)
- TSR1 (TSR1 ribosome maturation factor)
- CD1C (CD1c molecule)
- CD38 (CD38 molecule)
- CD1E (CD1e molecule)
- DNTT (DNA nucleotidylexotransferase)
- FXYD2 (FXYD domain containing ion transport regulator 2)
- IMPDH2 (inosine monophosphate dehydrogenase 2)
- SLC25A21 (solute carrier family 25 member 21)
- CPVL (carboxypeptidase vitellogenic like)
- ADA (adenosine deaminase)
- FHIT (fragile histidine triad diadenosine triphosphatase)
- AMDHD2 (amidohydrolase domain containing 2)
- ERGIC1 (endoplasmic reticulum-golgi intermediate compartment 1)
- DMAC1 (distal membrane arm assembly component 1)
- COASY (Coenzyme A synthase)
- GNL3 (G protein nucleolar 3)
- PMAIP1 (phorbol-12-myristate-13-acetate-induced protein 1)
- LZTFL1 (leucine zipper transcription factor like 1)
- DNPH1 (2'-deoxynucleoside 5'-phosphate N-hydrolase 1)
- SMPD3 (sphingomyelin phosphodiesterase 3)
- GPANK1 (G-patch domain and ankyrin repeats 1)
- PRPF19 (pre-mRNA processing factor 19)
- ID3 (inhibitor of DNA binding 3)
- TMA16 (translation machinery associated 16 homolog)

Gene list: GSE218060 5 V 4 DECITABINE HUMAN
Study: GSE218060
